Gene set: CPC006 JHUEM2 6H-BRD-K64642496-40.0
Species: Homo sapiens
Database: Enrichr library LINCS L1000 Chem Pert
Set type: genes differentially expressed after treatment with a drug or compound
Resource: https://clue.io/

Up-regulated or higher (92):
NBR1 LOX PTPN21 SIGLEC8 SLC25A13 TAPBPL KRT31 CHAC1 CDC14A TBC1D1 ULK2 KDM4A FTSJ1 PPFIBP2 PRPF18 MTMR7 ITCH OGT NCR3 PPCDC UCP3 ZNF10 KCND3 BRD3OS GABBR2
ALDH1L1 LAMC3 DTNA PTPN22 ADH5 MVB12B PPP1R7 TRAM2 FBXO9 KCNK15 KRIT1 KPNB1 CFAP68 NR4A2 HUS1 MARS1 LDHC PRKCI PIP4K2A HUNK LMO4 ATN1 ASRGL1 PWP1 MPZL1
KNG1 ITGA4 IL16 KDM4B ZNF365 MT1G ZNF821 TAFAZZIN DTL UBR7 AKAP13 GABPB1 ADD3 NOX4 KCNK5 IGHMBP2 ATP6V0E1 LMX1B CBLL1 CLCNKB SPICE1 SLC27A3 TXNRD1 C2CD5 HTR3A
IL27RA H2BC8 RBKS PTMA MEIS3P1 KERA HAVCR1 UBOX5 TJAP1 PGGT1B DPF2 MAP2K2 MLEC ITPK1 INF2 MTCL1 DKFZP434A062

Down-regulated or lower (84):
ABCF3, ABHD2, ADRB3, AP1M2, AP3S2, APMAP, APOC4, ARPP19, ASGR2, ATP6V0A2, ATXN7L1, BCAM, BLCAP, BMP7, BTC, BTD, C6orf62, C9, CAPN10, CAPRIN1, CAPRIN2, CASP2, CASP3, CCDC33, CCDC40,
CCHCR1, CDC14B, CDH2, CEBPE, CEP135, CHKA, CIB2, CILP, CNTNAP1, COL8A1, COMT, COPS7A, CR2, DCPS, DEPDC5, DHRS2, DNAJC22, DPYD, DRD1, EED, EEF1D, ENPP1, ESRRA, ESS2, EVA1B,
FAS, FMO2, FXR1, GADD45A, GGA1, GLRX, GTF2E2, H2AC11, HADHB, HBS1L, HCG4, HCG4B, HDGFL3, HHEX, HLA-DMA, HNRNPH2, HPRT1, IFNA2, IGL, LINC01565, NALF2, NIBAN1, PSMC6, PTGS1, PVRIG,
RAB11B, SEC22B, SIRT5, STK10, TGFBR2, TNFRSF21, TOP2A, WDR26, ZMYM2
